Organism: Homo sapiens
Source: Enrichr library Diabetes Perturbations GEO 2022
Set type: genes differentially expressed in disease samples or models against controls
Resource: https://appyters.maayanlab.cloud/#/Gene_Expression_T2D_Signatures

Up-regulated or higher (138):
A4GNT, ACOD1, ACTA1, ADAM11, ANGPTL8, ANKRD55, APOD, ASPHD1, ATP2B2, B3GNT4, CABP2, CAPSL, CC2D2B, CCDC69, CD244, CDH23, CIMIP2A, COL28A1, CRISPLD2, CSMD3, CYP46A1, DDIT4, DOCK3, DUSP2, DYRK3,
EBF2, EGR3, ELOVL6, ENPP7, EREG, ERICH5, FAM124B, FASN, FFAR4, FOS, FOXC1, FXYD4, GALNT2, GFAP, GLIPR1, GNA14, GNAT2, GPR135, GPR55, GPR84, GPSM1, GSPT2, HAMP, HAVCR1, HCN3,
HCRTR2, HORMAD2, HSBP1L1, HYAL4, ID1, IFITM5, IGSF1, IL4I1, KATNAL2, KLHDC8A, KLHL41, KLK8, LAT, LEPR, LINGO4, LRRC8E, MAMDC4, MEOX1, MPL, MPPED2, MRAP2, MYBPC2, MYH4, MYPN, NIPAL2,
NOL4, NOX1, NUP62CL, NUPR1, OTP, P4HTM, PALM3, PATE2, PCDHA4, PCDHB4, PCDHB8, PDE6C, PGM5, PHLDA3, PLEK2, PNMA1, PNPLA3, PNPLA5, POFUT4, POU6F2, PPP1R17, PRDM16, PTCH2, PTK7, PTPRO,
PYGM, RAB15, RGS16, RHBG, RND2, SERPINA12, SF3A2, SH2D1A, SHISA7, SLC28A2, SLC2A4, SLC45A2, SMPDL3B, SNAP25, SOX1, SPATA25, SRPX, SULT1C2, SULT2A1, SVBP, TBX15, THRSP, TMEM17, TNNC1, TNNI2,
TNNT2, TNNT3, TRPM5, TSLP, TTC16, TTN, TXNL4A, VWA1, WDR5B, ZBTB3, ZCWPW2, ZFP42, ZXDA

Down-regulated or lower (189):
ACKR3, ADAMTS12, ADAMTS9, ADCY4, ADGRD1, AFF3, AKAP6, ALDH1A2, ARL11, ARMCX4, ATP1B4, ATP2A3, ATP4A, AVPR2, BCDIN3D, BNC1, BRDT, BUB1B, CCDC39, CCDC92, CDC6, CDCA7L, CDKL3, CDS1, CENPN,
CEP112, CEP152, CES4A, CFAP54, CFD, CFTR, CHAD, CHCHD6, CHRNA7, CKAP2, CKAP2L, CLCF1, CLEC10A, CNNM1, CNTF, CPXM2, CPZ, CTSE, CTTNBP2, CXCR5, DBN1, DCHS2, DCSTAMP, DGKH, DHH,
DISP2, DNAH11, EDN1, EFCAB11, EPB41L3, EPB41L4A, EPS8L1, ERCC6L, EXOG, FBXL7, FBXO5, FGD1, FGD2, FKBP10, FLRT1, FMNL1, FMOD, FRS3, FUT2, GABRQ, GCFC2, GDPD3, GINS3, GPC3, GPR12,
GPR21, GPRC5B, HCAR2, HEBP2, HTR5A, IDI2, IFT57, IGFBP5, IL21R, ITGA10, KANK3, KCNJ15, KIF18B, KIF20A, KIF7, KLF17, KRT19, KRT80, LAMA5, LDB3, LRP1B, LRRN4, MAGI2, MAPK15, MARVELD3,
MCIDAS, MGAT3, MMP27, MS4A14, MSLN, MUC1, MUC16, NCAPD2, NCAPG, NDN, NECAB3, NKAIN4, NLRP3, NMB, NOS3, NOXO1, NPTX1, NRDE2, NRG2, NRXN3, OSBPL6, P2RX5, PALM, PAX5, PCDHGB2,
PCDHGB6, PCK1, PCOLCE2, PDE1B, PHOSPHO1, PIF1, PITPNM3, PKDREJ, PKHD1L1, PLAGL1, PMM1, PNLDC1, POU2AF1, POU3F4, PRF1, PRICKLE1, R3HDML, RAB11FIP4, RASSF10, RBFOX3, RSPO1, SAMD10, SESTD1, SGPP2, SH3BP4,
SH3RF2, SHKBP1, SLC19A3, SLC1A5, SLC24A1, SLC26A6, SLC2A13, SLC39A5, SLC4A11, SLC6A16, SLC8A1, SPDL1, SPINT1, SPTA1, STK26, STOML1, SYBU, SYNGAP1, TAGAP, TBC1D22B, TCF24, THSD1, TMC3, TMCO6, TMEM108,
TMEM119, TMPRSS11F, TNC, TRAF1, TRIP13, TRPM1, TRPV3, TSPAN32, UNC93A, UPK1B, UPK3B, VGLL3, XKRX, ZG16

Set: GSE101657 ControlDiet-vs-FatDiet Mm Liver
Study: GSE101657
